# AG-013608-5909

Organism: Homo sapiens
Source: Harmonizome dataset CMAP Signatures of Differentially Expressed Genes for Small Molecules
Set type: small molecule perturbation
Association: gene-small molecule associations by differential expression of gene following small molecule perturbation
Measurement: gene expression by microarray

Increased expression (97):
AGO4 AIPL1 ASNS BGN C1orf116 C1QL1 CA5B CACNB1 CALD1 CASP4 CD70 COPE CYP4F8 DDIT4 DDX6 DGCR8 DRICH1 EGR1 ENTPD4 ERN2 ESR1 GGA1 GGA2 GNG7 GRIK2
GRK3 H2AJ ICOSLG IFT140 IGHMBP2 IL1RAPL2 IL36G INHBA KIT KLF4 KLHL24 LOC729164 LRRK1 MAPT MEF2D MICOS10P1 MLLT10 MUC3A MYF5 NF2 NFKBIB NLRP3 NR4A1 NRDE2 NUPR1
OGFR OXCT2 PCK2 PDE4B PEX16 PLA1A PLA2G1B PLCH1 PMCHL1 PODNL1 PRELP RBFOX1 REG1A RETREG1 RGS12 RGS5 RNF122 RNF126P1 RNPEPL1 RPL7 RUFY3 SAYSD1 SEMA3F SLC48A1 SMIM14
SMURF1 SPON1 SPTBN1 ST6GALNAC4 STAT2 STC2 TAPBPL TJP3 TNFSF15 TNPO3 TNXB TPP1 TRAIP TRIB3 TTLL1 VAC14 VASH1 VPS45 ZBTB7A ZHX3 ZNF214 ZNF407

Decreased expression (97):
LONRF3, SCML1, EML4, HSD17B8, MRAS, PGCKA1, RAB36, DGCR5, BRS3, SCG2, CHRNA10, CDK18, EXTL2, DIO3, TMEM230, RHPN1-AS1, ELSPBP1, ADAM15, POLR3D, PDE6C, MIS12, CLDND1, OR7E156P, CDT1, SCRT1,
ELOA2, TRIM25, OSBP2, HOXA6, HOXD11, CHML, CCN2, SCEL, FLJ11710, NCALD, WNT10B, H2BC15, SERPINB2, ACTG2, SCML2, CPOX, CCT6B, MGAT5, MRPL44, H2BC11, MOXD1, SCD5, BRIP1, SGPP1, TENT5C,
MFHAS1, LMNB1, CPNE7, GJC1, CHRNA6, FCGR2A, GRAMD2B, TMCC2, ZNF770, NTF3, CCP110, SCUBE3, GPR176, ALDH18A1, ITIH2, ADPRM, COBL, DCLRE1A, ZBTB6, UAP1L1, ZNF516, ACTR8, GPR85, FKBP5, TMEM74B,
PXMP4, INCENP, AADAC, KLF3, B3GNT2, PDZK1, KCTD14, MS4A6A, PENK, FBXL7, GRB7, IL6, KDM8, MRM1, MAK, CHRDL1, H4C5, GEMIN8, ICAM5, ARHGEF38, SEMG2, RRN3
